Organism: Homo sapiens
Source: Harmonizome dataset CMAP Signatures of Differentially Expressed Genes for Small Molecules
Set type: small molecule perturbation
Association: gene-small molecule associations by differential expression of gene following small molecule perturbation
Measurement: gene expression by microarray

Increased expression (99):
ARL2BP SPRED2 TFCP2L1 ASPSCR1 LRCH4 PSG11 GGA1 ATP6V1C1 NTNG1 PBX1 RECQL5 RNASEL CBLIF ATP2B3 SIGLEC7 ABCC3 SLC1A4 HHLA1 CAMP PDE4B SRSF5 MST1 RAB33A MAP2K7 SMARCA4
CIITA ADCK2 COL21A1 PRKCA ELOA2 NR4A1 PICK1 PATZ1 DGKA CASP8 RRP12 PLAAT2 DPF1 ASAP3 SERPINA1 DSCC1 CAPN9 OSGIN2 SUGP1 DBNDD1 TXK CACNG2 ZNF516 SOS2 PDPR
KMT2A APOC4 SNTB1 MTMR3 FKBP10 EDIL3 PGLYRP1 MYO1B ARNT2 PDE10A FGF4 H3-4 PRIM2 ASCL1 KCNN1 GH1 SLC12A4 SMO ADGRA2 RIMS1 SULT4A1 CACNB1 PNLIPRP2 IRX5 CA1
IZUMO4 SPAG6 FGA RB1 BCHE RGS6 KMT5A H6PD FSCN3 KDSR MIER2 PPARD GLB1L PHF7 SLC39A9 NPY2R PCDHGA1 LCP2 IFT27 INHBC HOXC11 MAPK11 OGFR SLC6A13

Decreased expression (97):
- ABCB8 (ATP binding cassette subfamily B member 8)
- ABCC6 (ATP binding cassette subfamily C member 6)
- ABHD18 (abhydrolase domain containing 18)
- ACE (angiotensin I converting enzyme)
- AFAP1 (actin filament associated protein 1)
- AGO4 (argonaute RISC component 4)
- ALPK1 (alpha kinase 1)
- ARHGEF16 (Rho guanine nucleotide exchange factor 16)
- ARHGEF38 (Rho guanine nucleotide exchange factor 38)
- ARMCX4 (armadillo repeat containing X-linked 4)
- ARR3 (arrestin 3)
- ASTN1 (astrotactin 1)
- BAGE (B melanoma antigen)
- BICRA (BRD4 interacting chromatin remodeling complex associated protein)
- BMP10 (bone morphogenetic protein 10)
- BTC (betacellulin)
- BTF3P11 (basic transcription factor 3 pseudogene 11)
- BTF3P12 (basic transcription factor 3 pseudogene 12)
- C1orf105 (chromosome 1 open reading frame 105)
- CA11 (carbonic anhydrase 11 (inactive))
- CAMKMT (calmodulin-lysine N-methyltransferase)
- CAPN15 (calpain 15)
- CASP5 (caspase 5)
- CCDC85C (coiled-coil domain containing 85C)
- CD68 (CD68 molecule)
- CFAP45 (cilia and flagella associated protein 45)
- CHRNB1 (cholinergic receptor nicotinic beta 1 subunit)
- CHST2 (carbohydrate sulfotransferase 2)
- CLDN1 (claudin 1)
- CLIC3 (CLIC family member 3)
- CNN1 (calponin 1)
- CPPED1 (calcineurin like phosphoesterase domain containing 1)
- DNM3 (dynamin 3)
- DTX2 (deltex E3 ubiquitin ligase 2)
- ERO1B (endoplasmic reticulum oxidoreductase 1 beta)
- EVPL (envoplakin)
- EYA3 (EYA transcriptional coactivator and phosphatase 3)
- FAM184A (family with sequence similarity 184 member A)
- FBXO2 (F-box protein 2)
- FBXO22 (F-box protein 22)
- FGL1 (fibrinogen like 1)
- GABBR1 (gamma-aminobutyric acid type B receptor subunit 1)
- GMPR (guanosine monophosphate reductase)
- GPRIN2 (G protein regulated inducer of neurite outgrowth 2)
- GRTP1 (growth hormone regulated TBC protein 1)
- H3C7 (H3 clustered histone 7)
- HERC3 (HECT and RLD domain containing E3 ubiquitin protein ligase 3)
- HHAT (hedgehog acyltransferase)
- HOXA4 (homeobox A4)
- HSD17B6 (hydroxysteroid 17-beta dehydrogenase 6)
- IBA57 (iron-sulfur cluster assembly factor IBA57)
- IFI6 (interferon alpha inducible protein 6)
- IFT140 (intraflagellar transport 140)
- INF2 (inverted formin 2)
- KANSL1L (KAT8 regulatory NSL complex subunit 1 like)
- KRT86 (keratin 86)
- LIME1 (Lck interacting transmembrane adaptor 1)
- LINC00597 (long independently transcribed non-coding RNA 597)
- LOC157562
- LRP3 (LDL receptor related protein 3)
- LSM14B (LSM family member 14B)
- LUM (lumican)
- MAP3K7CL (MAP3K7 C-terminal like)
- MBL1P (mannose binding lectin 1, pseudogene)
- MFSD12 (major facilitator superfamily domain containing 12)
- MTCP1 (mature T cell proliferation 1)
- MTSS2 (MTSS I-BAR domain containing 2)
- MYL5 (myosin light chain 5)
- MYO1D (myosin ID)
- NAALAD2 (N-acetylated alpha-linked acidic dipeptidase 2)
- NPVF (neuropeptide VF precursor)
- OR2F1 (olfactory receptor family 2 subfamily F member 1)
- P2RY1 (purinergic receptor P2Y1)
- PAIP2B (poly(A) binding protein interacting protein 2B)
- PCDH12 (protocadherin 12)
- PCDHGA10 (protocadherin gamma subfamily A, 10)
- POMT2 (protein O-mannosyltransferase 2)
- RAB27B (RAB27B, member RAS oncogene family)
- RAB3IL1 (RAB3A interacting protein like 1)
- RAC3 (Rac family small GTPase 3)
- RPGR (retinitis pigmentosa GTPase regulator)
- RPL23AP32 (ribosomal protein L23a pseudogene 32)
- SELL (selectin L)
- SLC9A2 (solute carrier family 9 member A2)
- SMPD2 (sphingomyelin phosphodiesterase 2)
- SPINK2 (serine peptidase inhibitor Kazal type 2)
- STEAP4 (STEAP4 metalloreductase)
- TBC1D8B (TBC1 domain family member 8B)
- THBS3 (thrombospondin 3)
- THRB (thyroid hormone receptor beta)
- TNFSF12 (TNF superfamily member 12)
- TRAF2 (TNF receptor associated factor 2)
- TUBA4B (tubulin alpha 4b)
- WDR4 (WDR4 tRNA N7-guanosine methyltransferase non-catalytic subunit)
- WDR62 (WD repeat domain 62)
- ZNF426 (zinc finger protein 426)
- ZNF549 (zinc finger protein 549)

Set: tetroquinone-4078
